Organism: Homo sapiens
Source: Harmonizome dataset CMAP Signatures of Differentially Expressed Genes for Small Molecules
Set type: small molecule perturbation
Association: gene-small molecule associations by differential expression of gene following small molecule perturbation
Measurement: gene expression by microarray

Increased expression (100):
- STAG3L4 (STAG3 cohesin complex component like 4 (pseudogene))
- GSPT1 (G1 to S phase transition 1)
- BCAS3 (BCAS3 microtubule associated cell migration factor)
- CCDC181 (coiled-coil domain containing 181)
- TICAM1 (TIR domain containing adaptor molecule 1)
- CPN2 (carboxypeptidase N subunit 2)
- RDH5 (retinol dehydrogenase 5)
- FLT3LG (fms related receptor tyrosine kinase 3 ligand)
- TEF (TEF transcription factor, PAR bZIP family member)
- CREBBP (CREB binding lysine acetyltransferase)
- ALDH4A1 (aldehyde dehydrogenase 4 family member A1)
- MCM3AP (minichromosome maintenance complex component 3 associated protein)
- CAMKMT (calmodulin-lysine N-methyltransferase)
- SPDEF (SAM pointed domain containing ETS transcription factor)
- ALG12 (ALG12 alpha-1,6-mannosyltransferase)
- SORBS3 (sorbin and SH3 domain containing 3)
- SNN (stannin)
- DRC3 (dynein regulatory complex subunit 3)
- NUP188 (nucleoporin 188)
- KRT81 (keratin 81)
- NEK9 (NIMA related kinase 9)
- TJAP1 (tight junction associated protein 1)
- FBXO31 (F-box protein 31)
- ZNF471 (zinc finger protein 471)
- HOXA3 (homeobox A3)
- NRCAM (neuronal cell adhesion molecule)
- PTCRA (pre T cell antigen receptor alpha)
- ZNF710 (zinc finger protein 710)
- GCNT4 (glucosaminyl (N-acetyl) transferase 4)
- RCN3 (reticulocalbin 3)
- MUC1 (mucin 1, cell surface associated)
- ZNF639 (zinc finger protein 639)
- BMPR2 (bone morphogenetic protein receptor type 2)
- EDA (ectodysplasin A)
- CXXC4 (CXXC finger protein 4)
- RGS11 (regulator of G protein signaling 11)
- CYP19A1 (cytochrome P450 family 19 subfamily A member 1)
- RGS12 (regulator of G protein signaling 12)
- ELN (elastin)
- SYNE2 (spectrin repeat containing nuclear envelope protein 2)
- DCT (dopachrome tautomerase)
- HNF4A (hepatocyte nuclear factor 4 alpha)
- IL12RB1 (interleukin 12 receptor subunit beta 1)
- GPR132 (G protein-coupled receptor 132)
- LRRC31 (leucine rich repeat containing 31)
- NPHP1 (nephrocystin 1)
- FGFR3 (fibroblast growth factor receptor 3)
- GNA11 (G protein subunit alpha 11)
- GLDC (glycine decarboxylase)
- TSC2 (TSC complex subunit 2)
- ADORA1 (adenosine A1 receptor)
- NDST1 (N-deacetylase and N-sulfotransferase 1)
- ZNF407 (zinc finger protein 407)
- DEPTOR (DEP domain containing MTOR interacting protein)
- ELK4 (ETS transcription factor ELK4)
- DZANK1 (double zinc ribbon and ankyrin repeat domains 1)
- PDE6B (phosphodiesterase 6B)
- MBD2 (methyl-CpG binding domain protein 2)
- GPR153 (G protein-coupled receptor 153)
- DLGAP4 (DLG associated protein 4)
- ZER1 (zyg-11 related cell cycle regulator)
- SLC17A2 (solute carrier family 17 member 2)
- MINAR1 (membrane integral NOTCH2 associated receptor 1)
- ARHGEF11 (Rho guanine nucleotide exchange factor 11)
- STK3 (serine/threonine kinase 3)
- STATH (statherin)
- WNT2B (Wnt family member 2B)
- DGAT1 (diacylglycerol O-acyltransferase 1)
- TNNT3 (troponin T3, fast skeletal type)
- MYO15A (myosin XVA)
- GPR12 (G protein-coupled receptor 12)
- UNC119 (unc-119 lipid binding chaperone)
- TRIM2 (tripartite motif containing 2)
- CD247 (CD247 molecule)
- MAP6D1 (MAP6 domain containing 1)
- MBOAT2 (membrane bound glycerophospholipid O-acyltransferase 2)
- EXOC7 (exocyst complex component 7)
- ICAM1 (intercellular adhesion molecule 1)
- ALDOAP2 (ALDOA pseudogene 2)
- OLFML2A (olfactomedin like 2A)
- ZC3H7B (zinc finger CCCH-type containing 7B)
- SLC48A1 (solute carrier family 48 member 1)
- NR2F1 (nuclear receptor subfamily 2 group F member 1)
- TM4SF5 (transmembrane 4 L six family member 5)
- SNAI2 (snail family transcriptional repressor 2)
- JAM3 (junctional adhesion molecule 3)
- KLF12 (KLF transcription factor 12)
- IL22RA1 (interleukin 22 receptor subunit alpha 1)
- GABRR2 (gamma-aminobutyric acid type A receptor subunit rho2)
- PRAMEF11 (PRAME family member 11)
- TTLL7 (tubulin tyrosine ligase like 7)
- RIPOR1 (RHO family interacting cell polarization regulator 1)
- ST8SIA3 (ST8 alpha-N-acetyl-neuraminide alpha-2,8-sialyltransferase 3)
- TNKS (tankyrase)
- CDHR1 (cadherin related family member 1)
- OR1E1 (olfactory receptor family 1 subfamily E member 1)
- CORO1B (coronin 1B)
- GUCY1A2 (guanylate cyclase 1 soluble subunit alpha 2)
- CD2 (CD2 molecule)
- FAP (fibroblast activation protein alpha)

Decreased expression (100):
ATP8B2, TMEM115, LOC100286895, PMFBP1, NABP2, CROT, GPATCH3, ZNF408, CDCP1, NT5C, ENTPD7, GPATCH2L, NLRX1, TERT, DGKG, FOXO4, ZDHHC24, ERMAP, OSGEPL1, KANSL1L, FER, KCNMB3, NHERF1, ACP3, CYP17A1,
SCML2, PARP16, PPDPF, INF2, NINJ2, PDPR, ASPSCR1, TUT1, DCAF13, NFE2L3, BAHCC1, CDK3, ERN2, FGF22, SLC25A23, ZNF552, QSER1, TNFSF13, NOD2, CCDC186, EPHX1, TET3, ZNF804A, POM121L2, BTBD18,
PRDM1, PECR, PIPOX, TSPAN13, ZCWPW1, SH3TC1, LIMD2, COQ6, ASPN, CNR2, TRAPPC14, ACVR2B, TAB1, PMP22, MX1, MAK, LNPEP, IDI2-AS1, TMEM39B, CUL9, MECR, MMP2, PSKH1, CX3CR1, SPATA20,
POMGNT1, B3GNT1, ABCA7, DDX60, LRRK1, TNFSF9, TMA16, MANSC1, BEST1, MAST3, MRTFB, GABRA4, ADAM15, CTNNBIP1, MYH15, SMR3A, EXD3, DCAF17, BCL7C, LSM14B, CYP27B1, LAIR2, MTMR12, NOL10, ECM1

Gene list: articaine-3138
